5-Guanidinonaltrindole
Homo sapiens, Enrichr library LINCS L1000 Chem Pert Consensus Sigs

Set type: genes differentially expressed after treatment with a drug or compound
Resource: https://maayanlab.cloud/sigcom-lincs/#/Download

Up-regulated or higher (243):
DLK1, ATG3, KRT17, PXDC1, LYZ, DUSP10, TNC, HMGCS2, BST2, CTSS, RRS1, SGCB, IL6ST, OAT, MAMLD1, LGALS1, P4HB, NCAM1, RUNX3, KMO, LAP3, RAB29, ADAM19, IKBKE, MAP4K1,
RPP38, DRC9, ERGIC2, OLIG2, ARMCX6, EIF5B, KRT7, CASP4, GPR137B, CHP1, TGFA, BANF1, CCNO, MYOF, MT1E, ANXA1, AQP3, NMI, NUP85, BATF3, HOXB2, HPGD, AHNAK, LACTB2, TMEM165,
BHMT, DNAJB1, CSTA, SGK1, CDK2AP2, TEX30, CDH2, SNAP23, IQGAP2, TXNDC9, PASK, CD40, CFH, PLPPR1, CYBA, KYNU, EIF4A3, EGR2, SASH1, CCR5, ABCB1, MDFIC, STMN4, C3, MT1F,
ANXA5, BCHE, ISG15, PEX11A, SFRP1, GC, NR2F2, ATG101, AHR, SPOP, ALB, LY6E, S100A7, CAV2, RER1, XCL1, JMJD6, CLIC2, NLRP2, RRAS2, ALDH9A1, TJP3, HOXC6, GATA3, SOX9,
CD86, HSPA14, RASSF2, AZGP1, SOCS1, BIK, FXYD5, ZNF365, UGT2B28, TFF1, LMO4, TCEAL9, BHLHE41, FEZ1, SUV39H1, RAB4A, DEFB1, HERC5, UBB, STIMATE, CLU, HSD17B2, LTBP3, FA2H, PLA2G2D,
MT1M, B2M, WNT5A, TMEM45A, TM4SF4, ANXA10, PITPNC1, FSD1, NKX2-2, APOD, RARRES1, STAR, CFI, GLDC, NAT1, IRF4, MAGEA3, ADO, AKAP12, IL32, RPL10, SAP30, SLC1A1, ETNK1, SYNGR2,
MAGEA12, CA2, RBPMS, PPP1R3C, F2R, SERPINA3, PYROXD1, MAGEA6, NCAPD3, LITAF, STEAP1, EXOSC4, NXT2, SSX1, AGT, PIP, KCNJ16, NFE2L3, ZMAT3, JPT1, CLDN16, MAGEA1, GOLT1B, OGFOD3, MT1H,
OXTR, IMP3, TWF1, TRAF4, TCN1, LMO2, INTS13, GATM, GLIPR1, EIF5A, SLC12A2, TNFRSF11B, MAGEB2, FGFR2, ARMCX3, IL1R2, COL4A5, SAR1B, SH3BGRL, LRP4, GOLGA8A, ASRGL1, PDGFRA, IFI6, SLC1A3,
MS4A6A, GAD1, PEA15, TIMP1, CXCL10, FABP6, NTRK2, CXCL9, HSPH1, UBE2S, LSM1, MT1G, PTGER4, HNMT, GCLM, CLDN1, COMT, NCALD, TGFBI, PRPS2, LIMA1, MT1HL1, ROBO1, TMT1A, APOBEC3G,
HOPX, HDAC1, CST6, MXRA7, EVI2A, ALCAM, BAD, TMX1, LY75, ARF3, GRAMD2B, DIO2, HMG20B, TNFSF10, CYCS, BIRC3, ANO1, ADAM12

Down-regulated or lower (243):
PLN, STUB1, ACTA1, LRPPRC, CD69, LTA4H, RCBTB1, GMFG, INSIG1, MYH10, POMZP3, CD79A, THBD, SCGB2A1, SEL1L, CA4, TIE1, PCSK1, ZMIZ1, HLA-DQA1, SLC16A6, ATP2A2, AHNAK2, CPA3, CUX1,
ACAT1, MGAT4B, IGLL1, E2F2, PAEP, ROCK2, MPO, ADGRF5, PID1, FBXL12, SULT1A2, SLC39A8, ZFP36, AEBP1, FABP4, MALL, CACNA2D2, TP53I3, PPBP, SFTPD, DEPP1, TOMM20, NQO2, CLCN4, TNNC2,
SFTPB, CD9, RETREG1, AK1, USP7, CDC20, CREB3L2, RGS5, BMP2, TNNT1, SRPX, AZU1, SFTPA2, HIVEP1, ALDH3A2, PODXL, CRABP2, SQSTM1, VEGFA, FERMT1, DSC2, CBLB, ZSCAN18, HLX, EDN1,
TCTA, CDV3, ACTA2, SLC26A2, RTN4, PCK1, SQOR, BTG2, TIMP3, DSP, TUBB2B, COQ8A, MSRB2, TNNC1, TCF7L1, CIAPIN1, SCNN1A, THEMIS2, CDH1, USP25, LSM5, FOXO1, PRTN3, TPSB2, FBXO11,
WDR7, CSF3R, CD36, MAPRE2, SULT1A1, JCHAIN, ID1, EXPH5, CAP2, CEACAM1, TNFRSF1A, NOTCH1, HACD1, FRZB, COL5A2, JAG1, PAFAH1B1, RNF44, TRIM37, CLC, CCN2, COCH, SYNC, PCYOX1, PTX3,
ASS1, ELN, DNASE1L1, ERG, CLIC5, DLD, HP, RBM34, LRRC32, SCD, AGTR1, CUL3, CTBP1, SNCA, NKX2-1, CFD, RGCC, IMPA2, LXN, TPSAB1, AKAP9, CALCA, GTF2IRD1, INSM1, METTL22,
LEF1, VWF, GPATCH8, CDKN1B, CDH17, MRPS16, PRG2, TACC2, AOC1, CHGB, PMM2, LHFPL6, CEACAM5, PGGHG, HEBP1, INSR, PLXNA2, CHPT1, SPIN1, TP53I11, FMO2, CTSZ, PLPP1, FGF9, HEBP2,
CHMP3, MYO5C, PRKX, ERBB2, HNRNPH3, ADCY2, BPHL, DIPK1A, CKM, KLF9, CIAO3, ID3, JUP, PTP4A3, MRPS2, EPCAM, YBX3, ZNF423, VAMP5, PDLIM3, INAVA, WIPI1, GRK5, KIFAP3, EFNA1,
SDC1, MAGED1, IRAK1, AGR2, LEFTY1, AVL9, ASPN, CES2, GRK2, RFTN1, SCGB1A1, GNAQ, ARIH1, AREG, POLR1D, NFATC3, RDH14, NOTCH3, KLF5, TREM1, ANGPT2, CASP7, DLC1, ZBED1, MZB1,
GPR161, TTC39A, MAP7, ZMYM2, CEACAM6, CA12, SLC25A6, ALDH5A1, CXCL3, RPIA, RASA4, TAGLN, KDR, ADH1B, TCL1A, TSC2, TSPAN7, S100P
